Organism: Homo sapiens
Source: Enrichr library LINCS L1000 Chem Pert
Set type: genes differentially expressed after treatment with a drug or compound
Resource: https://clue.io/

Up-regulated or higher (14):
- ASRGL1 (asparaginase and isoaspartyl peptidase 1)
- ZC3H7B (zinc finger CCCH-type containing 7B)
- ADA (adenosine deaminase)
- ARHGAP28 (Rho GTPase activating protein 28)
- ODAD2 (outer dynein arm docking complex subunit 2)
- SNCA (synuclein alpha)
- ATP6V0A1 (ATPase H+ transporting V0 subunit a1)
- ATXN10 (ataxin 10)
- DEFB1 (defensin beta 1)
- SNHG20 (small nucleolar RNA host gene 20)
- PDE6G (phosphodiesterase 6G)
- CTRB2 (chymotrypsinogen B2)
- ATP6V0C (ATPase H+ transporting V0 subunit c)
- ADH5 (alcohol dehydrogenase 5 (class III), chi polypeptide)

Down-regulated or lower (26):
ANKRD36BP2 APC2 ATP6V1D ATP8B4 BRD4 BSPRY BZW1 C3 CNOT4 CNTNAP1 COBLL1 EED EIF4A1 EML3 HFE NIPSNAP1 NREP NRIP1 NUDT21 PRDX6 RFC2 TIMM17B TXNDC9 UBE3B ZSCAN18
ZSCAN2

Gene list: CPC019 PC3 24H-BRD-K98856658-10.0
